Organism: Homo sapiens
Source: Enrichr library Sciplex Drug Perturbation Signatures 2025
Set type: genes differentially expressed after treatment with a drug or compound
Resource: https://jaspar.elixir.no/

Up-regulated or higher (500):
IMMP2L, PTPN1, RERE, SFMBT2, AGPAT3, CD44, UBR4, VPS13C, ATP6V1G1, FXYD5, SND1, VPS13D, VASP, DHX37, LARP1, RPL37A, AKR1C1, WDR4, SHLD2, MMAB, HNRNPU, SHANK2, KITLG, TAX1BP1, SH3KBP1,
USP32, KPNA3, SLC25A1, DNAJB1, DSG2, CMSS1, ADAM23, KDM5A, KRT19, NDUFA1, AFF1, KDELR2, SQSTM1, SREBF2, ATG9A, TNRC6B, EMP3, CATSPERG, GSTP1, FMNL2, TOR1AIP2, ABCC5, RNF213, URI1, EXOC6,
SLC25A21, SFTPA2, ACBD6, RGS17, PSD3, ECD, EEF1D, THOC7, RNASEH1, SLC7A7, CXADR, TMSB10, DNPEP, ARPC1B, NR4A1, ANXA4, PLD5, EIF3A, CASD1, SH3RF1, NFAT5, GMCL1, IKBKB, ANKFY1, HMOX1,
NQO1, MAP1B, EIF3B, IGF2BP3, DHX57, PHACTR2, ECE1, TMEM132A, GFOD1, EIF3J, RPLP1, GON4L, PLA2G4A, IRS2, NEDD9, RPL37, YARS1, TRAK1, RPL13A, IDI1, RPS19, CYRIB, NFATC3, TRAM1, PFN1,
SANBR, CLOCK, UBAC2, VCPIP1, DYNLRB1, TIMP2, ANKRD28, H1-10, APLP2, ARL15, KANSL1L, SF1, ACTG1, IBTK, CCT7, CES2, GCNT2, MYO15B, CUL2, PRXL2A, ARFGEF3, PLP2, TGFB1, CCDC6, EIF3K,
SARAF, PMEPA1, VAC14, PRAG1, TRPM7, NOSIP, ZC3HAV1, UBE2H, UBE2D3, PSMD1, CANX, TET1, IGF2R, TRIB3, NUP160, SNRPA, UQCRFS1, MRPS25, RHOA, PSMG2, UBB, AHNAK, PIGT, ITPR2, ATP8B1,
RPL30, S100A6, PRKCA, FEZ2, LAPTM4A, PTPN3, AFF4, LNPEP, RPS7, RNF115, SPTLC2, MEGF8, EIF3I, SLC43A2, NDUFAF2, DNAJC1, IP6K2, TAOK3, PEAK1, MAP2K4, FOSL1, TUFM, LMNA, WBP11, ODR4,
TADA3, IDH1, PPP2R2C, GIT1, SERINC5, PPM1G, FARP1, LRP11, ATP5F1B, MBNL1, FDFT1, SKAP2, CD81, RAB11FIP1, EPHX1, DDX56, STAT3, PTGS2, REEP3, HSP90B1, CYTH1, CCDC12, MTUS1, SMC3, TPM4,
GNPDA1, GULP1, GPD2, ACSL4, RPL4, PRRC2B, DENND10, KIAA1217, FDPS, DHCR7, SLC7A5, GTSE1, EDEM3, FLNA, NDUFS1, SLC38A1, KCTD1, ALDH3A1, GOLM2, VPS26C, SMYD3, TTC17, IGF1R, UROS, PRKAG2,
PARD3, ZNF106, CELF1, OSMR, MYL6, MATN2, ANXA2, BUD23, PGAP4, PHAX, NEIL3, FMN1, MKNK2, GRINA, MAP2K1, LRP8, SLC27A4, PPM1F, STIP1, RPL19, EPB41L1, HDAC4, PDIA6, PRKRIP1, SLC15A4,
IRAK1, ACTN4, SDK1, CEP350, RABGAP1L, OGA, FIGN, AK1, SSR2, XBP1, OSBPL10, NSF, ACOD1, TK1, DSTN, QTMAN, RBM15, COPA, THSD4, RARRES1, OTUD7B, UST, NR2C2, RNFT2, LTBP3,
UBE2I, SNX8, MBTD1, FBXL20, COMMD10, LRP1B, ENSA, NKTR, PDCD6IP, SERGEF, SPATS2L, DHCR24, YWHAZ, TACC1, ATP6V0E1, PTPRG, SLIT3, FBXO34, NIN, VPS35L, ULK4, YWHAB, SIPA1L1, CD109, FLYWCH1,
COX8A, NMNAT2, SCD, SPINT2, CRY1, M6PR, GAPDH, PCNA, SYNE2, DNAAF9, SYNJ2, RNF43, FANCC, TMBIM6, CRIM1, ZFHX3, RNF103-CHMP3, BHLHE40, GPRC5A, AP1S3, KRT18, FBLIM1, S100A4, ANKH, YWHAE,
CPNE4, UBTF, SLCO3A1, TTL, CACNA1D, MLXIP, VDAC2, ABCA3, NPEPPS, OGDH, MYO1E, TTBK2, ACOX1, KIF3B, LMF2, RAI14, DOCK4, GAN, UBR5, HDAC8, DNASE2, ABHD12, SRPRA, PUM1, SLC25A12,
RDH10, KTN1, RAPGEF1, ATXN10, ADGRE5, TUG1, SLC44A1, MAP7, TMEM214, ARHGAP18, LDLR, CLU, IER5L, SMARCA1, NFE2L2, ATP1A4, TANC2, FARSB, GPX2, TUBB, LAMP2, NBEAL1, CDK4, SLC2A6, CAMKMT,
RBFOX3, WNT7B, KDM5C, BRAF, ACSS2, SVIL, PLXNB2, PLAAT3, UBL4A, FOCAD, PTMS, ZDHHC21, SLC41A2, CENPF, CTSD, MICAL2, TNRC18, CXXC1, CTSL, ASXL2, LITAF, RFX7, KANK1, PTPRJ, DEPDC5,
PHF20, RPS9, NR6A1, NRIP1, KIF1B, FBXO17, PLPP1, ELL2, SH3PXD2A, SQLE, ZNF146, TPM3, TACC2, SETDB1, GNB5, VPS72, LRRC58, ERCC1, PSMD8, SLC25A13, ABTB3, GGNBP2, ARPP19, ANKLE2, VCP,
STAMBP, ARHGAP42, UBAP1, MESD, FAM193B, CADM2, JAK1, RPL15, SKP1, ASXL1, APAF1, RYK, FTL, LGALS1, HSP90AA1, N4BP2L2, ITGAV, PHGDH, EGFR, ERCC3, HPCAL1, MISP, CEP112, DUSP5, ETV6,
DSCAM, FADS2, KDELR1, SMAD3, CHKA, DROSHA, SFXN1, MUSK, MAML2, ARHGAP35, PKM, MNX1, TRIO, FLOT2, ACO1, SNRPB, DIAPH2, NFKBIB, PSME4, BASP1, CDC25B, CCDC142, ABCC2, SRPK2, PLEC,
PRR14L, RASEF, P3H4, CLTC, SCARA5, KRT8, AHNAK2, CD151, NPDC1, CNTRL, PACSIN2, INSIG1, COL27A1, SLC38A10, VEGFB, KIAA0319L, PSMA7, CCNG1, TAGLN2, SIPA1L2, HSPH1, EFTUD2, CDYL, MSN, TMEM192

Down-regulated or lower (500):
ACTR2, CTBP2, FHIT, SNAP25, SIPA1L3, SLC39A11, RALGPS2, TNPO1, AGPAT5, FCGBP, EIF3M, TENT2, ELOF1, XRN1, RTN3, CAPZB, AAK1, JADE1, UBASH3B, NAA38, HLTF, ARID4B, SLC7A11, FLNB, TFDP2,
GBE1, KIF4A, FAT1, KANSL1, HP1BP3, MAP3K13, SETD5, WRN, PDLIM5, TJP1, CMIP, SLC39A14, KIZ, ZBTB1, RDX, DDHD1, PPP4R3A, AAGAB, AHI1, CENPP, FGD6, NEDD8, MBD4, SMARCC1, PLCB1,
SUGP2, EIF4G1, GPATCH8, TRIM33, CEP290, PTGR1, UBE2G1, LRRK2, SYNRG, RIN2, RBL2, RPS3, FYCO1, FGA, SINHCAF, UCK2, DENND5B, ELP4, GFPT1, GLG1, CASK, TNRC6A, TMOD3, EIF4G3, TAF2,
FAM133B, TMEM223, OPHN1, ABCC4, TSLIG1, KIF13A, MAGT1, TSC22D1, FGG, CA12, PDE4D, PCBP2, SCN9A, KIF18B, PRKAR1B, YWHAG, TPM1, KLF5, COP1, ALDH1A1, HNRNPH1, EBF1, ANKRD11, NT5C2, PCDH9,
ZC3H18, DENND1B, ASPM, PDE1C, EML4, PDE10A, PTGES2, CNTN1, ABCC3, MED13L, KIF11, DAPK1, ATRN, NOTCH3, ACACB, TAF1, ZSCAN5A, MGRN1, FAM168B, MYCBP2, SPATS2, ANKRD44, SEC11A, CARNMT1, CEP89,
TADA2A, CNKSR3, NUCKS1, POM121C, SLC12A2, STK38, JMJD1C, MAP4K4, CREBBP, NAA25, CD55, PTPN12, LPGAT1, COBL, GABRB3, THOC2, RPS16, RFWD3, SLC6A4, TOP2A, INTS6, GMDS, DPY19L1, GNS, COMMD1,
SETX, PLEKHA7, LEO1, PTPRK, BAIAP2L1, IGSF1, XRN2, BMPR1B, ETNK1, CDKL5, CNPY2, TXNDC11, AKR1C2, ZMYM5, HIBCH, FN1, AHDC1, DHX9, DNM1L, SEC23B, ABCC1, EIF2AK2, SLC1A5, RHOBTB1, NCOA3,
RNF19A, MAP3K21, PLEKHH2, SMG6, VPS13B, EIF5, UBE2D2, MCU, CLDN2, CHD3, CSE1L, B4GALT5, SREK1, EEIG1, ARHGEF28, GTF2IRD1, NRG1, PAPPA, ATG5, PTGES3, ARHGAP26, AOPEP, NCOR2, WNK1, MYO19,
RORA, LMBR1, SLTM, DOCK9, PRKD2, KHDC4, PAWR, RFX2, NCAPD2, LIMCH1, METTL16, VSIG10, TRPC4AP, NRF1, TM4SF4, TBC1D8, KIF13B, MSH3, HM13, PRICKLE2, TNS3, PDS5A, NEDD4L, PTPRS, LRRFIP2,
GOLPH3L, METAP2, DICER1, PRRC2C, CEP192, RAB11FIP3, IDE, NUP107, KYAT1, TRAP1, TXNL4A, LRP6, HS2ST1, KDM6A, TBL1X, WWOX, FAM107B, ANP32A, PEBP1, HDLBP, RPS15, PGRMC2, PMS1, XPOT, KIFC3,
AKT3, TAOK1, KYNU, FLVCR1, MEGF9, RBPMS, MUC5B, PRIM2, MGST1, SF3B2, TXNRD1, PLCH1, ATP2A2, ZC3H14, IGFBP3, SYT1, ZRANB3, NUP153, CNOT4, ZNF609, WDR62, KCMF1, NABP2, NUMBL, PDE7A,
KAT6B, LARGE1, RBMS1, COIL, SRBD1, ZFR, REV3L, ANXA1, DGKD, DIAPH3, EIF1AX, CCDC88A, WWTR1, MEIS3, LGR4, ZSWIM6, HNRNPC, UACA, PATJ, HACD3, PSMD11, SPIDR, CHIC1, BICC1, RSL24D1,
ATE1, DHX36, BIRC6, L2HGDH, XPO1, UBE2K, PERP, USP36, CNTNAP3B, PLOD2, MYO6, ARID2, MED13, TBX18, HNF1A, NFX1, TKT, IFT88, FNDC3B, DTX2, NFIA, DENND4C, SAMD4B, KMT2B, TGFBR3,
MAGI3, ATXN2, CD46, PHLDB2, TNFRSF10B, MYLK, WDFY3, NCKAP5, MRPS11, IGSF11, PTPRA, PDE7B, DOCK5, TCOF1, NLN, POC1B, MSI2, MORF4L1, BPTF, NBAS, TRMT61B, ADCY8, CCT4, MGAT5, ARB2A,
KLHL20, INVS, RBM39, PKP4, ETV4, KNTC1, FXR1, PDE4B, INO80, PPARG, RNF145, RPAP2, SPG7, LGSN, PPP1R13B, SNF8, CDC123, ACAD10, PGP, USP24, UBE2L3, NFATC2IP, HERC4, RBM3, EIF5B,
ELOVL5, LHFPL2, TLN1, IP6K1, DDX52, UBC, COL4A4, CENPK, BRCA1, CSGALNACT1, RBM6, ZMYM2, PLS1, MORF4L2, EFNA5, ATAD2, TSEN2, MTDH, SUCLG2, SEPTIN6, TAF15, MKLN1, SLC25A26, UBE3D, TBC1D22A,
POLR2A, ERC2, ADGRG6, PTPN11, MKI67, NEDD4, AGR2, SBNO1, FAM222B, GPC6, TXN2, WIPF2, MUC5AC, DDX46, MPZ, SEMA3C, TMPRSS4, NEK7, UBXN7, NUP214, CERS6, ZNF618, UBE2E2, SIK3, ZFYVE16,
PTK2, PAFAH1B1, ROCK1, TTC28, XRCC5, ZBTB20, USPL1, CLPTM1, STK24, PPP2R5E, SRSF4, ITGA3, MAP4K3, BCAS3, SRGAP1, TOMM70, SPOP, BAZ2B, PPP1R12B, EVA1C, ELMO1, CLIP2, ANO10, CYP24A1, NBEA,
AURKAIP1, UBE3A, MIA3, HELLS, TLK1, CSPP1, DIP2B, ZNF652, LPP, DYNC1H1, PPIB, HSPD1, PM20D1, RAB35, TTC19, WWP1, ZNF532, ATRX, MBD5, SLC35F3, PDGFD, NAA50, ZFAND3, EDN1, DNM1,
TCERG1, SOCS4, CEP83, FANCA, LSM14A, LPIN2, SMAD2, ASPH, NSD2, ABCG2, PAFAH1B2, SMC5, UHRF2, CNKSR2, QRICH1, PTDSS1, NSMCE2, LAMB1, USP3, SCAF11, CRK, NUFIP2, HECTD4, DGKH, EIF4B

Gene set: A549 TAZEMETOSTAT 10UM 24H
